Organism: Homo sapiens
Source: Enrichr library LINCS L1000 Chem Pert
Set type: genes differentially expressed after treatment with a drug or compound
Resource: https://clue.io/

Up-regulated or higher (59):
- MSMO1 (methylsterol monooxygenase 1)
- TXNRD1 (thioredoxin reductase 1)
- LY6E (lymphocyte antigen 6 family member E)
- GPNMB (glycoprotein nmb)
- AKR1C2 (aldo-keto reductase family 1 member C2)
- SNHG32 (small nucleolar RNA host gene 32)
- HSPA1A (heat shock protein family A (Hsp70) member 1A)
- ASNS (asparagine synthetase (glutamine-hydrolyzing))
- PSAP (prosaposin)
- RRAGD (Ras related GTP binding D)
- NEU1 (neuraminidase 1)
- CTSL (cathepsin L)
- RDH11 (retinol dehydrogenase 11)
- GULP1 (GULP PTB domain containing engulfment adaptor 1)
- TRIP6 (thyroid hormone receptor interactor 6)
- MTHFD2 (methylenetetrahydrofolate dehydrogenase (NADP+ dependent) 2, methenyltetrahydrofolate cyclohydrolase)
- HTATIP2 (HIV-1 Tat interactive protein 2)
- SLC7A11 (solute carrier family 7 member 11)
- LSS (lanosterol synthase)
- ATP6AP1 (ATPase H+ transporting accessory protein 1)
- DDIT4 (DNA damage inducible transcript 4)
- HMOX1 (heme oxygenase 1)
- SCPEP1 (serine carboxypeptidase 1)
- TRIB3 (tribbles pseudokinase 3)
- CYP1B1 (cytochrome P450 family 1 subfamily B member 1)
- MAPK13 (mitogen-activated protein kinase 13)
- TPP1 (tripeptidyl peptidase 1)
- ARL8B (ARF like GTPase 8B)
- E2F2 (E2F transcription factor 2)
- VDAC1 (voltage dependent anion channel 1)
- SQSTM1 (sequestosome 1)
- NUPR1 (nuclear protein 1, transcriptional regulator)
- HMGCS1 (3-hydroxy-3-methylglutaryl-CoA synthase 1)
- GLS (glutaminase)
- SLC3A2 (solute carrier family 3 member 2)
- RPL31 (ribosomal protein L31)
- TMEM97 (transmembrane protein 97)
- FTH1 (ferritin heavy chain 1)
- FOSL1 (FOS like 1, AP-1 transcription factor subunit)
- EBP (EBP cholestenol delta-isomerase)
- LDLR (low density lipoprotein receptor)
- ATF4 (activating transcription factor 4)
- NQO1 (NAD(P)H quinone dehydrogenase 1)
- DAZAP2 (DAZ associated protein 2)
- SPART (spartin)
- SH3YL1 (SH3 and SYLF domain containing 1)
- KYNU (kynureninase)
- ASAH1 (N-acylsphingosine amidohydrolase 1)
- ACAT2 (acetyl-CoA acetyltransferase 2)
- GSDME (gasdermin E)
- ALDOC (aldolase, fructose-bisphosphate C)
- G6PD (glucose-6-phosphate dehydrogenase)
- PLCB4 (phospholipase C beta 4)
- TSKU (tsukushi, small leucine rich proteoglycan)
- AKR1B10 (aldo-keto reductase family 1 member B10)
- IDS (iduronate 2-sulfatase)
- RBCK1 (RANBP2-type and C3HC4-type zinc finger containing 1)
- IFRD1 (interferon related developmental regulator 1)
- SLC7A1 (solute carrier family 7 member 1)

Down-regulated or lower (99):
- ORM1 (orosomucoid 1)
- CIRBP (cold inducible RNA binding protein)
- PON3 (paraoxonase 3)
- COL3A1 (collagen type III alpha 1 chain)
- ANG (angiogenin)
- SLC26A2 (solute carrier family 26 member 2)
- IL1R1 (interleukin 1 receptor type 1)
- PDHB (pyruvate dehydrogenase E1 subunit beta)
- COL1A1 (collagen type I alpha 1 chain)
- DPYSL2 (dihydropyrimidinase like 2)
- IL1R2 (interleukin 1 receptor type 2)
- ACOT9 (acyl-CoA thioesterase 9)
- CA3 (carbonic anhydrase 3)
- RAD51AP1 (RAD51 associated protein 1)
- EIF5A (eukaryotic translation initiation factor 5A)
- CEBPA (CCAAT enhancer binding protein alpha)
- TSPAN13 (tetraspanin 13)
- FBN1 (fibrillin 1)
- SEC23A (SEC23 homolog A, COPII component)
- KDELR3 (KDEL endoplasmic reticulum protein retention receptor 3)
- PCCB (propionyl-CoA carboxylase subunit beta)
- TFF1 (trefoil factor 1)
- FGA (fibrinogen alpha chain)
- MFAP5 (microfibril associated protein 5)
- ADH1B (alcohol dehydrogenase 1B (class I), beta polypeptide)
- DSP (desmoplakin)
- DUSP6 (dual specificity phosphatase 6)
- MYCBP (MYC binding protein)
- GJA1 (gap junction protein alpha 1)
- PDIA4 (protein disulfide isomerase family A member 4)
- RBP4 (retinol binding protein 4)
- LGR5 (leucine rich repeat containing G protein-coupled receptor 5)
- HMGCS2 (3-hydroxy-3-methylglutaryl-CoA synthase 2)
- TMSB15A (thymosin beta 15A)
- LTBP1 (latent transforming growth factor beta binding protein 1)
- CD24 (CD24 molecule)
- PRKAR2B (protein kinase cAMP-dependent type II regulatory subunit beta)
- CALB1 (calbindin 1)
- KCNE4 (potassium voltage-gated channel subfamily E regulatory subunit 4)
- S100A4 (S100 calcium binding protein A4)
- MXRA5 (matrix remodeling associated 5)
- SERPINB5 (serpin family B member 5)
- CCL20 (C-C motif chemokine ligand 20)
- LEPR (leptin receptor)
- MAD2L1 (mitotic arrest deficient 2 like 1)
- FABP5 (fatty acid binding protein 5)
- RRM2 (ribonucleotide reductase regulatory subunit M2)
- ACADVL (acyl-CoA dehydrogenase very long chain)
- ABCA8 (ATP binding cassette subfamily A member 8)
- CXCL12 (C-X-C motif chemokine ligand 12)
- HES1 (hes family bHLH transcription factor 1)
- SLC14A1 (solute carrier family 14 member 1 (Kidd blood group))
- RGS4 (regulator of G protein signaling 4)
- SELENBP1 (selenium binding protein 1)
- TAGLN (transgelin)
- RNASE4 (ribonuclease A family member 4)
- PLIN1 (perilipin 1)
- TSPAN6 (tetraspanin 6)
- ARG1 (arginase 1)
- ERBB2 (erb-b2 receptor tyrosine kinase 2)
- PLN (phospholamban)
- GDPD5 (glycerophosphodiester phosphodiesterase domain containing 5)
- MMD (monocyte to macrophage differentiation associated)
- TFF3 (trefoil factor 3)
- DCN (decorin)
- SDC2 (syndecan 2)
- TOP2A (DNA topoisomerase II alpha)
- EXOSC4 (exosome component 4)
- OSBPL1A (oxysterol binding protein like 1A)
- ENPP2 (ectonucleotide pyrophosphatase/phosphodiesterase 2)
- CD36 (CD36 molecule (CD36 blood group))
- PLA2G2A (phospholipase A2 group IIA)
- LYZ (lysozyme)
- AKAP12 (A-kinase anchoring protein 12)
- CDK1 (cyclin dependent kinase 1)
- LUM (lumican)
- ARF4 (ARF GTPase 4)
- CDKN1B (cyclin dependent kinase inhibitor 1B)
- SRSF7 (serine and arginine rich splicing factor 7)
- CFD (complement factor D)
- JAG1 (jagged canonical Notch ligand 1)
- FLNB (filamin B)
- SORBS1 (sorbin and SH3 domain containing 1)
- NR2F1 (nuclear receptor subfamily 2 group F member 1)
- C7 (complement C7)
- TF (transferrin)
- LPL (lipoprotein lipase)
- ID1 (inhibitor of DNA binding 1)
- COL1A2 (collagen type I alpha 2 chain)
- LXN (latexin)
- MARCKS (myristoylated alanine rich protein kinase C substrate)
- PCOLCE2 (procollagen C-endopeptidase enhancer 2)
- ELP1 (elongator acetyltransferase complex subunit 1)
- ZNF423 (zinc finger protein 423)
- VCAN (versican)
- ACTG2 (actin gamma 2, smooth muscle)
- HNMT (histamine N-methyltransferase)
- POLE2 (DNA polymerase epsilon 2, accessory subunit)
- IER3 (immediate early response 3)

Set: LJP006 HEPG2 24H-afatinib-10
